# Differentially Expressed Soluble Proteins In Cerebellum Of 5 Wk R6/2 Mice PXD004973

Organism: Homo sapiens
Source: Enrichr library HDSigDB Human 2021
Set type: gene signatures collected for Huntington's disease research
Resource: https://www.hdinhd.org/

Genes (109):
- ACTG1 (actin gamma 1)
- ADD3 (adducin 3)
- ADGRA3 (adhesion G protein-coupled receptor A3)
- AGTRAP (angiotensin II receptor associated protein)
- AIMP1 (aminoacyl tRNA synthetase complex interacting multifunctional protein 1)
- ALG14 (ALG14 UDP-N-acetylglucosaminyltransferase subunit)
- ARFGAP1 (ARF GTPase activating protein 1)
- ARFGAP3 (ARF GTPase activating protein 3)
- ARPP21 (cAMP regulated phosphoprotein 21)
- ATP5MG (ATP synthase membrane subunit g)
- ATP5MGL (ATP synthase membrane subunit g like)
- BMP6 (bone morphogenetic protein 6)
- C2CD5 (C2 calcium dependent domain containing 5)
- CA12 (carbonic anhydrase 12)
- CAMK2A (calcium/calmodulin dependent protein kinase II alpha)
- CARMIL1 (capping protein regulator and myosin 1 linker 1)
- CCDC177 (coiled-coil domain containing 177)
- CCDC32 (coiled-coil domain containing 32)
- CCNDBP1 (cyclin D1 binding protein 1)
- CHSY3 (chondroitin sulfate synthase 3)
- CLASP1 (cytoplasmic linker associated protein 1)
- CMSS1 (cms1 ribosomal small subunit homolog)
- DALRD3 (DALR anticodon binding domain containing 3)
- DAPK1 (death associated protein kinase 1)
- DCLK3 (doublecortin like kinase 3)
- DDX28 (DEAD-box helicase 28)
- DISP2 (dispatched RND transporter family member 2)
- DPY30 (dpy-30 histone methyltransferase complex regulatory subunit)
- DUSP14 (dual specificity phosphatase 14)
- EDEM2 (ER degradation enhancing alpha-mannosidase like protein 2)
- EMCN (endomucin)
- EXOSC5 (exosome component 5)
- FAU (FAU ubiquitin like and ribosomal protein S30 fusion)
- FBRSL1 (fibrosin like 1)
- FOS (Fos proto-oncogene, AP-1 transcription factor subunit)
- FUOM (fucose mutarotase)
- GEMIN5 (gem nuclear organelle associated protein 5)
- GPR84 (G protein-coupled receptor 84)
- GTPBP1 (GTP binding protein 1)
- H2AC12 (H2A clustered histone 12)
- H2AC4 (H2A clustered histone 4)
- H2AC7 (H2A clustered histone 7)
- H2AC8 (H2A clustered histone 8)
- HBE1 (hemoglobin subunit epsilon 1)
- IFTAP (intraflagellar transport associated protein)
- IP6K2 (inositol hexakisphosphate kinase 2)
- ITIH2 (inter-alpha-trypsin inhibitor heavy chain 2)
- ITIH5 (inter-alpha-trypsin inhibitor heavy chain 5)
- KBTBD4 (kelch repeat and BTB domain containing 4)
- KLHDC3 (kelch domain containing 3)
- KMT2B (lysine methyltransferase 2B)
- KYAT1 (kynurenine aminotransferase 1)
- L2HGDH (L-2-hydroxyglutarate dehydrogenase)
- MAP1LC3B (microtubule associated protein 1 light chain 3 beta)
- MAP1LC3B2 (microtubule associated protein 1 light chain 3 beta 2)
- MAPK11 (mitogen-activated protein kinase 11)
- MAPRE3 (microtubule associated protein RP/EB family member 3)
- MEIG1 (meiosis/spermiogenesis associated 1)
- MIER1 (MIER1 transcriptional regulator)
- MIPEP (mitochondrial intermediate peptidase)
- MT-CO2 (mitochondrially encoded cytochrome c oxidase II)
- MT-ND4 (mitochondrially encoded NADH dehydrogenase 4)
- MTRF1L (mitochondrial translation release factor 1 like)
- MTSS2 (MTSS I-BAR domain containing 2)
- MVK (mevalonate kinase)
- MYL6 (myosin light chain 6)
- NEXMIF (neurite extension and migration factor)
- NMD3 (NMD3 ribosome export adaptor)
- NR2C1 (nuclear receptor subfamily 2 group C member 1)
- OCIAD1 (OCIA domain containing 1)
- PANK1 (pantothenate kinase 1)
- PCDHGA12 (protocadherin gamma subfamily A, 12)
- PELI1 (pellino E3 ubiquitin protein ligase 1)
- PI4K2B (phosphatidylinositol 4-kinase type 2 beta)
- PIGB (phosphatidylinositol glycan anchor biosynthesis class B)
- PLCB4 (phospholipase C beta 4)
- PPP3R2 (protein phosphatase 3 regulatory subunit B, beta)
- PRSS12 (serine protease 12)
- RBM26 (RNA binding motif protein 26)
- RHOB (ras homolog family member B)
- RPN2 (ribophorin II)
- SCGN (secretagogin, EF-hand calcium binding protein)
- SCYL3 (SCY1 like pseudokinase 3)
- SEPTIN8 (septin 8)
- SLC25A13 (solute carrier family 25 member 13)
- SLC35A1 (solute carrier family 35 member A1)
- SLC45A4 (solute carrier family 45 member 4)
- SLITRK1 (SLIT and NTRK like family member 1)
- SMC1B (structural maintenance of chromosomes 1B)
- SMYD3 (SET and MYND domain containing 3)
- SOCS6 (suppressor of cytokine signaling 6)
- SPINDOC (spindlin interactor and repressor of chromatin binding)
- ST8SIA3 (ST8 alpha-N-acetyl-neuraminide alpha-2,8-sialyltransferase 3)
- STUM (stum, mechanosensory transduction mediator homolog)
- TCF12 (transcription factor 12)
- TFRC (transferrin receptor)
- THEM4 (thioesterase superfamily member 4)
- TMEFF2 (transmembrane protein with EGF like and two follistatin like domains 2)
- TMEM147 (transmembrane protein 147)
- TMEM208 (transmembrane protein 208)
- TMF1 (TATA element modulatory factor 1)
- TPM1 (tropomyosin 1)
- TRAM1 (translocation associated membrane protein 1)
- UBE2A (ubiquitin conjugating enzyme E2 A)
- USP12 (ubiquitin specific peptidase 12)
- VANGL1 (VANGL planar cell polarity protein 1)
- ZC3H7A (zinc finger CCCH-type containing 7A)
- ZFPM2 (zinc finger protein, FOG family member 2)
- ZNF593 (zinc finger protein 593)
